Gene set: CPC006 A549 6H-BRD-K37865504-10.0
Species: Homo sapiens
Database: Enrichr library LINCS L1000 Chem Pert
Set type: genes differentially expressed after treatment with a drug or compound
Resource: https://clue.io/

Up-regulated or higher (38):
- ADAM17 (ADAM metallopeptidase domain 17)
- ANKRA2 (ankyrin repeat family A member 2)
- AP1M2 (adaptor related protein complex 1 subunit mu 2)
- ASAP2 (ArfGAP with SH3 domain, ankyrin repeat and PH domain 2)
- ATXN10 (ataxin 10)
- ATXN2L (ataxin 2 like)
- CACNG5 (calcium voltage-gated channel auxiliary subunit gamma 5)
- CDK5RAP3 (CDK5 regulatory subunit associated protein 3)
- CERS4 (ceramide synthase 4)
- CLDN7 (claudin 7)
- CLN8 (CLN8 transmembrane ER and ERGIC protein)
- CST8 (cystatin 8)
- CTBP2 (C-terminal binding protein 2)
- CTNNAL1 (catenin alpha like 1)
- CYP2E1 (cytochrome P450 family 2 subfamily E member 1)
- EIF2B3 (eukaryotic translation initiation factor 2B subunit gamma)
- EMC7 (ER membrane protein complex subunit 7)
- HEBP1 (heme binding protein 1)
- HLF (HLF transcription factor, PAR bZIP family member)
- HLTF (helicase like transcription factor)
- HOMER2 (homer scaffold protein 2)
- JPT2 (Jupiter microtubule associated homolog 2)
- LOXL3 (lysyl oxidase like 3)
- MVB12B (multivesicular body subunit 12B)
- NOS3 (nitric oxide synthase 3)
- NRG1 (neuregulin 1)
- PHKB (phosphorylase kinase regulatory subunit beta)
- PLK1 (polo like kinase 1)
- PPFIBP1 (PPFIB scaffold protein 1)
- REX1BD (required for excision 1-B domain containing)
- SH3BP5 (SH3 domain binding protein 5)
- SYK (spleen associated tyrosine kinase)
- TBC1D1 (TBC1 domain family member 1)
- TCERG1 (transcription elongation regulator 1)
- TGFBR2 (transforming growth factor beta receptor 2)
- UBR7 (ubiquitin protein ligase E3 component n-recognin 7)
- VAV3 (vav guanine nucleotide exchange factor 3)
- XBP1 (X-box binding protein 1)

Down-regulated or lower (32):
DSP, AVEN, TP53BP1, ADCK2, MSX1, ZWINT, ZWILCH, PTK2B, PGM1, PROS1, CACNA1I, CNOT4, COX7A2, COX7B, DPYD, GNG5, ELK4, AKTIP, BNC2, FAM184A, CD58, GFPT1, CHD3, RETREG2, PPFIBP2,
DRD1, ZSWIM1, GLRX, PRDX6, PRB1, GNL3L, ZXDB
